# CRCGN014_HEPG2_24H:A06

Organism: Homo sapiens
Source: Harmonizome dataset Carcinogenome Chemical Perturbation Carcinogenicity Signatures
Set type: small molecule perturbation
Association: gene-small molecule perturbation associations by differential expression of gene following small molecule perturbation
Measurement: gene expression by L1000 assay

picloram, technical grade 41.0 um perturbation at 24 h in HEPG2 (Carcinogenome)

Increased expression (328):
P4HTM CIAO3 UBQLN2 HERC6 PPARG SNAP25 CXCL2 MAP7 NOSIP TIAM1 BLMH PLS1 LAGE3 SUV39H1 IKBKE DYNLT3 JADE2 KCND1 CBR3 STAP2 RELB SATB1 ABCC5 DNAJB2 IRF2
P4HA2 C2CD2 SYN1 SYNE2 CCNF ADPRH PRR15L HLA-DMA MCOLN1 CARMIL1 MAST2 MSRA WDR4 CASP10 SIRT6 MNAT1 MLLT11 IKZF1 BZW2 NUDT9 GSTZ1 EPHA3 ADRB2 ICAM1 CHMP6
WDR25 SQOR CRMP1 DYRK3 MOK MERTK MBIP PLSCR1 FLVCR2 KCNK1 RPP38 OR1E2 DRP2 TLX1 COL4A1 KLHL9 LGALS14 PFKL KRTAP5-3 SLC17A7 ATAD5 CD40 RAB40C DCUN1D4 CRTAP
TSPO2 ZBTB39 VAV3 COX16 PGP NSDHL AMBRA1 TEFM AMDHD2 PCDHB13 IL36A GNA14 RRAGA NOTCH1 LGI2 FKBP5 HDGFL3 ZMAT4 KIF5A OR10H3 AMHR2 MKNK1 TRIM21 E2F2 STATH
WNT10B GNAI1 SRC MELK IGSF1 GLCE APOL6 MICALL1 GK CSK SEMA7A TEC SLC6A5 AQP1 PCDHB12 UFL1 CYP2C9 PFKFB4 F8 RAD54L IL22RA1 GNAZ RASL12 RASAL1 TCN2
DDX42 DUOX2 ZNF358 DDO ABHD6 CEACAM4 PIP5K1C KLF15 CCL16 RAB11FIP2 ITPKC CTRL PPP1R13B CHRM2 DHDDS TMEM39A ADM2 PEX11A MLLT3 MTM1 CGRRF1 B3GAT1 DDX23 ICMT QTRT2
KDM5A ABHD8 RASIP1 RRAGB COL4A2 PRH1 CEACAM5 ADGRB2 SDF2 RUNDC3A OR1G1 MAP3K20 GFRA2 CELA3B FSTL4 INSR ELAC2 PGPEP1 PHLPP1 ADH6 AOC2 MCTP2 NOS1AP KCNJ10 MAPKAPK2
LMO3 AMH RAB4B TRAIP CHRM4 RPA4 ALG11 EYA3 COMMD3 ATP10B TRAF1 CHEK2 SLC10A1 MRPL30 PNLIPRP1 GOSR1 RBM10 SLCO2B1 DNAJB5 GFRA3 ELMO1 TOM1L2 CAPN1 NTS CPQ
AADAC CD5L LPAR2 RNASEL RGN SHBG PRDM5 IQSEC2 PDZRN4 GPRC5D MCPH1 SYN2 FABP6 CCDC88C DMD AIPL1 SYT13 MRM1 TNMD NXPH3 PPIP5K1 KCNH4 PRB3 RBMS3 CSTF2T
GPATCH2L PPP2R5B PCSK2 MAP3K6 ADAMTSL4 GJB4 KEAP1 CBX2 ADO HROB PHF2 PADI3 IL21 LAG3 BCL2L10 NPY4R2 USP12 WNT7A ACACA PSORS1C2 RUNX2 KRT38 ART4 TAF5 HBB
ITIH4 IP6K2 TRIM31 NEMF GRWD1 SLC35C1 ZFPM1 RAMP3 MUC7 UPK1B FOCAD SMIM8 PROP1 ANGPTL3 RRH BAG1 PIGZ FRMD1 NEUROG1 UPK2 FANCA CA9 AIM2 GJC2 MYOC
SERPINA4 EHD3 SHOX NPPA WWOX TMEM242 CPNE6 CNNM2 H2AB2 ARSF ITGB1BP2 DAGLA CD80 PI15 YIF1B NTNG2 PTPN9 CCDC9 OCEL1 NHLH1 CASR RASA4 ZSCAN2 FOXD2 CRYM
AEN TMEM8B APOL5 CRHBP APOOL STX12 RAD51D APLNR SLC8A2 IFNA21 FSHR PCDHGA10 MELTF JAK2 PIWIL2 UPK1A DRD5 TET3 INF2 DLX6 SLC22A3 INPP5J DNASE1L1 IRAG2 NALF2
SLC18A1 MTMR3 GGNBP2

Decreased expression (120):
- IARS2 (isoleucyl-tRNA synthetase 2, mitochondrial)
- TARBP1 (tRNA guanosine 2 -O-methyltransferase TARBP1)
- LDHD (lactate dehydrogenase D)
- PEG10 (paternally expressed 10)
- CNDP2 (carnosine dipeptidase 2)
- FBXL12 (F-box and leucine rich repeat protein 12)
- CDC20 (cell division cycle 20)
- MRPS2 (mitochondrial ribosomal protein S2)
- ITFG1 (integrin alpha FG-GAP repeat containing 1)
- TRIB3 (tribbles pseudokinase 3)
- ST6GALNAC2 (ST6 N-acetylgalactosaminide alpha-2,6-sialyltransferase 2)
- SLC7A5 (solute carrier family 7 member 5)
- TLCD3A (TLC domain containing 3A)
- ADI1 (acireductone dioxygenase 1)
- CCNB1 (cyclin B1)
- PCNA (proliferating cell nuclear antigen)
- GOLT1B (golgi transport 1B)
- NVL (nuclear VCP like)
- ARID5B (AT-rich interaction domain 5B)
- MAPK13 (mitogen-activated protein kinase 13)
- COG7 (component of oligomeric golgi complex 7)
- DHRS7 (dehydrogenase/reductase 7)
- DSG2 (desmoglein 2)
- IDH1 (isocitrate dehydrogenase (NADP(+)) 1)
- HACD3 (3-hydroxyacyl-CoA dehydratase 3)
- ITGAE (integrin subunit alpha E)
- TTC13 (tetratricopeptide repeat domain 13)
- LAP3 (leucine aminopeptidase 3)
- HSD17B11 (hydroxysteroid 17-beta dehydrogenase 11)
- STUB1 (STIP1 homology and U-box containing protein 1)
- CDKN1B (cyclin dependent kinase inhibitor 1B)
- DNM1L (dynamin 1L)
- POLR2I (RNA polymerase II subunit I)
- OXA1L (OXA1L mitochondrial inner membrane insertase)
- PTPRK (protein tyrosine phosphatase receptor type K)
- LYPLA1 (lysophospholipase 1)
- SLC5A6 (solute carrier family 5 member 6)
- DNAJA3 (DnaJ heat shock protein family (Hsp40) member A3)
- RNF139 (ring finger protein 139)
- PLK1 (polo like kinase 1)
- RPIA (ribose 5-phosphate isomerase A)
- ACOT9 (acyl-CoA thioesterase 9)
- TM9SF3 (transmembrane 9 superfamily member 3)
- SGCE (sarcoglycan epsilon)
- ITGB1BP1 (integrin subunit beta 1 binding protein 1)
- NGRN (neugrin, neurite outgrowth associated)
- WBP11 (WW domain binding protein 11)
- PUF60 (poly(U) binding splicing factor 60)
- HEATR1 (HEAT repeat containing 1)
- GUK1 (guanylate kinase 1)
- SLC35F2 (solute carrier family 35 member F2)
- CCNB2 (cyclin B2)
- HERPUD1 (homocysteine inducible ER protein with ubiquitin like domain 1)
- ALAS1 (5'-aminolevulinate synthase 1)
- WDR26 (WD repeat domain 26)
- NRIP1 (nuclear receptor interacting protein 1)
- ZNF586 (zinc finger protein 586)
- DEGS1 (delta 4-desaturase, sphingolipid 1)
- SLC25A13 (solute carrier family 25 member 13)
- RFC2 (replication factor C subunit 2)
- C2CD5 (C2 calcium dependent domain containing 5)
- CD81 (CD81 molecule)
- ZNF652 (zinc finger protein 652)
- NCK1 (NCK adaptor protein 1)
- SRFBP1 (serum response factor binding protein 1)
- CHIC2 (cysteine rich hydrophobic domain 2)
- ARL6IP1 (ARL6 interacting reticulophagy regulator 1)
- YME1L1 (YME1 like 1 ATPase)
- TFRC (transferrin receptor)
- WASHC4 (WASH complex subunit 4)
- YARS2 (tyrosyl-tRNA synthetase 2)
- VAT1 (vesicle amine transport 1)
- ZDHHC6 (zDHHC palmitoyltransferase 6)
- FBXO17 (F-box protein 17)
- SMC6 (structural maintenance of chromosomes 6)
- MTA1 (metastasis associated 1)
- KRT8 (keratin 8)
- TOM1L1 (target of myb1 like 1 membrane trafficking protein)
- ARF1 (ARF GTPase 1)
- EIF3H (eukaryotic translation initiation factor 3 subunit H)
- UAP1L1 (UDP-N-acetylglucosamine pyrophosphorylase 1 like 1)
- MYO5A (myosin VA)
- TSNAX (translin associated factor X)
- MCOLN3 (mucolipin TRP cation channel 3)
- OSBPL9 (oxysterol binding protein like 9)
- NUP85 (nucleoporin 85)
- PPP1CA (protein phosphatase 1 catalytic subunit alpha)
- WDR12 (WD repeat domain 12)
- ERCC3 (ERCC excision repair 3, TFIIH core complex helicase subunit)
- KDM3A (lysine demethylase 3A)
- UBE2Q1 (ubiquitin conjugating enzyme E2 Q1)
- CCDC86 (coiled-coil domain containing 86)
- NCKAP1 (NCK associated protein 1)
- AIDA (axin interactor, dorsalization associated)
- CCT5 (chaperonin containing TCP1 subunit 5)
- CNIH4 (cornichon family member 4)
- PPP2R3C (protein phosphatase 2 regulatory subunit B''gamma)
- AMZ2 (archaelysin family metallopeptidase 2)
- CASP7 (caspase 7)
- YRDC (yrdC N6-threonylcarbamoyltransferase domain containing)
- PPT1 (palmitoyl-protein thioesterase 1)
- CSNK2B (casein kinase 2 beta)
- ALDH7A1 (aldehyde dehydrogenase 7 family member A1)
- MACF1 (microtubule actin crosslinking factor 1)
- ACAA1 (acetyl-CoA acyltransferase 1)
- NDUFS1 (NADH:ubiquinone oxidoreductase core subunit S1)
- ETFA (electron transfer flavoprotein subunit alpha)
- DNAJC10 (DnaJ heat shock protein family (Hsp40) member C10)
- FOS (Fos proto-oncogene, AP-1 transcription factor subunit)
- HMGCS1 (3-hydroxy-3-methylglutaryl-CoA synthase 1)
- ATRAID (all-trans retinoic acid induced differentiation factor)
- ZNF692 (zinc finger protein 692)
- SMYD2 (SET and MYND domain containing 2)
- TSEN2 (tRNA splicing endonuclease subunit 2)
- MEMO1 (mediator of cell motility 1)
- KRT18 (keratin 18)
- RNF167 (ring finger protein 167)
- RGS2 (regulator of G protein signaling 2)
- PMS2 (PMS1 homolog 2, mismatch repair system component)
- TES (testin LIM domain protein)
